Organism: Homo sapiens
Source: Enrichr library LINCS L1000 CRISPR KO Consensus Sigs
Set type: genes differentially expressed after knockdown, knockout, mutation or overexpression of the named gene
Resource: https://maayanlab.cloud/sigcom-lincs/#/Download

Up-regulated or higher (243):
MAZ, MOK, SFTPB, RNF128, ACSM3, NELL2, DEGS1, GUSB, AKAP8L, WDR7, PXN, ORC1, MYBL1, MMP12, OAS3, CHGB, RRS1, APOL1, KLF5, ELAC2, AGBL5, MACF1, TGM2, SF3B2, TUG1,
IDO1, CTPS1, PRUNE2, SOX4, SRSF4, RPS6KA5, NID1, AP2M1, MBOAT7, ENPP2, ACTN4, MARF1, TMPRSS2, NPTXR, PLA2G7, NKX3-1, TXLNA, PI4KA, MAGEA6, CADM1, TCTA, GNA11, TARP, DNAJA3, AGR2,
FASN, IVNS1ABP, HEPH, KIAA0930, RRBP1, ZSWIM8, GRIA2, ARNT2, E2F2, ETS2, CCL5, RIPK4, KCNN4, IKZF1, GATA2, VCP, TM9SF3, SIDT2, SETD5, CST1, MICAL3, LAMB1, TNFRSF17, ERBB3, IGF2BP3,
NEFH, PRF1, XYLT1, CIZ1, NCOR2, CXCL10, PUM1, GNAL, KLHDC10, DUSP7, LY6E, KLK3, SBF1, ACO2, PNN, ARID1A, PCDH9, NBPF10, PEX6, MET, APOD, AKT1, TCF4, OSBPL10, QPCT,
ZYX, PAEP, KCNK3, MAP3K5, PNMA8A, NKG7, SPATA20, CTBP2, MYRF, PACSIN2, TMEM158, FAM13A, SIRT3, STAT5B, PLPP1, IVD, MMP7, TAP1, SPOCK1, KANK2, MAGEA3, TOX3, COL4A2, SLC6A8, ZKSCAN1,
A2M, RAP1GAP2, SLC25A1, CFTR, TNFRSF21, KLK11, CDIPT, EHMT2, CXCL9, COL7A1, WFDC1, TPSB2, SEZ6L2, SLC24A3, IPO13, ITGA3, TTC3, CRYBG1, RABEP2, GEM, IRAK1, HLA-DQA1, NFE2L3, MICAL2, SYT1,
PLXNC1, BTBD3, ADO, PRAME, PRKAR1A, VCL, ACIN1, SMTN, ADCY1, TPSAB1, NFKBIE, RNF167, DHX30, SMARCC2, EXOC7, COL4A6, SLC16A6, MYH9, DNAJC12, TENT5A, KIF5B, PPP3CA, MICALL1, RBPJ, PPOX,
CUL7, ACADVL, ZDHHC3, MORC2, SNAP25, MYO1D, TLE4, OGDH, NEFM, PRKCZ, P4HB, PLXNB2, GALNT11, CCS, OS9, RAD23B, MSMB, CHD4, CYFIP2, RUNX3, PLCB4, ACP2, COL15A1, BRD4, SLC6A15,
RNF144A, PIEZO1, JCHAIN, LEF1, PRKACB, FAM117A, BSCL2, SFRP1, SH3BGRL, SNX1, BCR, DGCR2, MAP7, GANAB, TNK2, SLC3A1, CKB, PNKP, NOTCH2, MCTP2, FKBP11, HIRA, CDK19, EEF1A2, IGF2R,
SPRED2, WDTC1, ARHGEF40, EPB41L2, TBX3, OLFM4, CLSTN1, FAM50A, KLK2, APLP2, BCL2L13, CTSA, CHST2, EIF3B, ECPAS, COCH, SERPINI1, TAPBP

Down-regulated or lower (245):
ABLIM1, ACKR3, ACOT9, ADH1B, ADI1, ADIPOQ, AGT, AK4, AKAP12, ALG5, ANKRD49, ANXA1, ANXA3, AP1S2, APOC2, ARMCX1, ARMCX2, ASNSD1, ASS1, ATF3, ATP5F1C, ATP5MG, B3GNT2, BBOX1, BCL2A1,
BDH2, C1D, C1S, CAPZA2, CCL20, CD48, CD52, CD59, CD69, CDC42, CDH3, CDKN3, CEMIP, CFI, CGRRF1, CHI3L1, CIAO2B, CKS2, CLEC2B, CLIC5, CNN3, COMMD10, COMMD3, COMMD8, COX5B,
COX7A2, COX7B, CRYAB, CRYZ, CSTA, CXCL12, CXCL2, CXCL8, CYB5A, CYB5R4, DAD1, DCK, DDIT3, DLGAP5, DNAJB9, DNAJC15, DOK5, DSCC1, DUSP11, EAPP, EBAG9, EFEMP1, EMP1, EVI2A, F3,
FABP4, FABP5, FAM107A, FCGBP, FZD6, G0S2, GALNT6, GATM, GCA, GCH1, GGH, GINS2, GMFG, GOLT1B, GPX3, GSTO1, HBEGF, HIKESHI, HMGB2, HPRT1, HSPA14, HSPB1, HTR2B, ICAM2, ID3,
IDI1, IFIT1, IFITM2, IFITM3, IFT52, IL17RB, IL6ST, IMPA1, ITGB3BP, KRT23, LCN2, LGMN, LIPA, LIPT1, LOX, LPAR6, LPL, LRRC17, LSM1, LST1, LTF, LXN, LY96, LYRM1, LYVE1,
LYZ, MAD2L1, MAL, MAT2B, MCUB, MED7, METTL18, METTL5, MFAP5, MGST3, MRPL13, MRPL22, MRPL39, MRPL48, MS4A4A, MT1E, MT1F, MT1G, MT1H, MT1HL1, MT1M, MT1X, MT2A, MUC5AC, MYL12A,
MYL12B, NAT1, NDUFB3, NMB, NQO1, NRAS, NSL1, NXT1, OLFML3, ORC4, PCLAF, PDCD10, PFDN5, PHF11, PI3, PIK3C3, PKIA, PLAC8, PLEKHF2, PLIN1, PLOD2, PLSCR4, PNO1, POLB, POLE2,
POLR2G, PSMA6, PSMB3, PSMD10, PTS, PTX3, PUDP, RBM3, RBM7, RBP1, RBP4, RESF1, RGS4, RPA3, RPL26L1, RPL36, RPS27L, RSL24D1, S100A2, S100A7, S100A8, S100A9, S100P, SAMSN1, SAR1B,
SDHD, SELENOT, SELENOW, SERPINB1, SIVA1, SKP1, SLC4A4, SLIRP, SLN, SNRPB2, SNRPG, SRGN, SRPX2, SSBP2, STC2, TEK, TEX30, TF, TFPI, THAP1, THBD, THBS1, TIMM22, TIMM8B, TIMM9,
TMEM126B, TMEM14A, TMEM14B, TMEM267, TMEM47, TNFRSF11B, TPM4, TPRKB, TRPS1, TTC1, TXNDC9, TYROBP, UGCG, VAMP8, VBP1, VSIG4, YIPF5, ZDHHC6, ZNF423, ZNHIT3

Gene set: APBB1IP
